Set: LJP009 HCC515 24H-GSK-2334470-10
Species: Homo sapiens
Database: Enrichr library LINCS L1000 Chem Pert
Set type: genes differentially expressed after treatment with a drug or compound
Resource: https://clue.io/

Up-regulated or higher (49):
AKR1C3 ALCAM ALDH2 ANPEP BAD CAVIN2 CCDC92 CCN2 CPD CYP1B1 EVI2B FGG FHL1 FN1 GALC GREM1 GSTA1 GSTM3 GULP1 H2AC6 HMOX1 HSD17B11 IL1R2 KRT7 LAPTM4B
MAGEA12 MAGEA3 MAGEA6 MAP1LC3B MTA1 MXI1 NNMT NR3C1 ORAI3 PAWR PDZK1 PNMA2 POLD4 PON2 RHOB SCNN1A TFEC TIPARP TMED5 TPP1 TSC22D3 UBE3B WDTC1 ZFP36L2

Down-regulated or lower (59):
MT1M FABP5 RAD51 CHEK2 NOP56 PLAT TUBB2A CEP57 CCNA1 IGL TBX3 MCM2 ITM2A COL6A1 DKK3 JUN EFEMP1 CSRP1 CD83 NES CYB5R2 MCM6 EPHA3 GINS2 KANK1
TFAP2A CCDC86 NRN1 NVL PCNA CDC50B RFC2 SLC27A2 G0S2 NDRG2 SUV39H1 COL6A2 RFC3 MCM4 MATN2 CDC42 HILPDA AUTS2 CHIC2 PEG3 BPHL ESR1 SPRY2 FOSL1 PDLIM1
DUSP2 ARL4C C7 IGFBP3 CCND2 USP1 GINS1 PDGFRA POLE2
